Organism: Homo sapiens
Source: Harmonizome dataset Tahoe Therapeutics Tahoe 100M Perturbation Atlas
Set type: drug perturbation
Association: gene-drug perturbation associations by differential expression of gene following drug perturbation
Measurement: gene expression by RNA-seq

Increased expression (100):
PABPC1 DLC1 EEF2 SET NAV3 HDAC9 HSP90AA1 HSPD1 RPS2 LPP ITGB1 PBX3 SRRM2 RPS12 HSP90AB1 GBE1 ELL2 NUP58 CALD1 HMGA1 STC1 MMAB UAP1 RBPJ LAMB3
WDR43 BIRC6 NFAT5 KMT2E ZNF438 HNRNPA1 RBM26 ACTG1 NCKAP1 NF1 CLTC P4HB BHLHE40 PSME4 PRRC2C KTN1 ASCC3 MAST4 PICALM TMF1 DGKI ARHGEF28 FAM120A ANK2 PFN1
LDHA DIAPH3 POTEF UBA6 NAP1L1 JMJD1C HUWE1 RBM25 DHX15 PIAS2 EXOC4 RACK1 SRSF11 NUDCD1 RPS3 TTR PNISR RPL37A TRIO P4HA1 ATP13A3 FLNB SRRM1 UGCG ITCH
DNAJC5 ZNF292 YEATS2 SAMD12 TOR1AIP2 DDAH1 HNRNPDL FAM91A1 PDIA3 KDELR1 ERO1A USP9X PHLDA1 BNC2 TCF12 FRMD6 SCMH1 MAPKAP1 PCBP2 ZNF451 FHIT CDC27 TEAD1 PUM2 HNRNPR

Decreased expression (100):
HSPA5, GAPDH, RPL8, RPS6, TPT1, RPLP1, RPS21, RPLP2, AHNAK, RPL35A, RPL12, MT2A, PTMA, RPL32, RPS24, TMSB10, RPS29, HSP90B1, RPL38, RPL7A, RPS15, RPL34, RPL35, RPS13, RPL36,
STAU1, RPL23, RPS16, RPL31, RPL19, RPLP0, ABL2, RPS5, MYL12A, RPS23, KDM3A, RPS11, RPS27A, EIF1, RPS25, RRBP1, LOC112694756, S100A9, RAB1A, SPRED2, CHCHD2, RPS19, EXT1, RPS10, HDLBP,
C2CD2, RSL1D1, RPL14, RPL28, G0S2, EEF1D, CALM2, SGMS2, RPL36A, CAVIN1, SLC20A2, POLR2A, CARS1, ARHGAP22, UQCRB, MAP1LC3B, ASH1L, CCNI, JUN, ZFAND3, RPL36AL, UPP1, S100A10, GNB1, CRK,
TIMP1, EGR1, ASNS, UBC, HNRNPH1, SCLT1, CAP1, MYL12B, TM4SF1, TRMT112, RHEB, IFI16, MT1X, AKAP12, PITPNC1, GFPT2, AP3B1, RSL24D1, RECQL, BICD1, FAU, FUS, TXNRD1, RPL13A, ANKRD11

Gene list: Pexidartinib (hydrochloride)_RKO
Pexidartinib (hydrochloride) perturbation in RKO cell line (Tahoe Therapeutics)
